CPC006 HT29 6H-BRD-K25737009-40.0
Homo sapiens, Enrichr library LINCS L1000 Chem Pert

Set type: genes differentially expressed after treatment with a drug or compound
Resource: https://clue.io/

Up-regulated or higher (232):
ABHD2, ABI2, ABLIM1, ACO2, ACSBG1, ACTG1, ACTL7B, ACTL8, ADCY2, ADCYAP1, ADH5, ADRA2A, ADRA2B, AGO2, AIRIM, AK2, AKR1B1, ALDH18A1, ANGPT2, ANKRD17, ANP32A, AP2S1, APC, APOE, ARHGAP28,
ARHGEF3, ARID1A, ARID5B, ARL4C, ARL6IP1, ARL8B, ARMC1, ART1, ASRGL1, ATG9A, ATP11A, ATP1A1, ATP2C1, ATXN10, AURKA, B4GALT4, BAG4, BAP1, BBX, BCKDK, BCL10, BOP1, BSPRY, C11orf71, C1QA,
C1QB, C2orf68, C5, CA14, CACNG4, CACNG5, CALCRL, CALM1, CALU, CAMK1D, CAMK1G, CAPRIN1, CARMIL1, CASP10, CBLL1, CBX3, CCDC106, CCDC144A, CCDC59, CCL25, CCR9, CD244, CD47, CD84, CD99,
CDC40, CDH3, CDKL1, CDKN1C, CEP72, CEP85, CERS4, CERS6, CFH, CHEK1, CHMP1B, CLCNKB, CLDN7, CLEC16A, CLN8, CNPY2, CNTN1, COPZ2, CPS1, CREB3L1, CST8, CTBP1, CXCR3, CXCR4, DBP,
DCAF10, DCTD, DHRS7, DICER1, DLEC1, DPM2, DPT, EDEM3, EGF, EIF1AX, EIF4E, ELOVL2, EMC7, EPB41L2, EPB41L3, EPN2, EPN3, EPOR, EPS8, EPS8L1, ERG, ERLIN1, ESR1, FAM149B1, FBXL12,
FBXL6, FN1, FNDC4, FOXC2, FSCN1, FZD3, GABRB3, GATA3, GDI2, GET1, GGCX, GLP2R, GLUL, GPR107, GPR22, GTF2H2B, GUF1, GZMA, HAS1, HEMK1, HEY1, HIC2, HKDC1, HLF, HMX1,
HNF4G, HOMER2, HSP90B1, HSPH1, IDS, IER3IP1, IFNA2, IGHM, IKZF1, IL15, INTS3, INVS, IPO9, ITGB3, ITPR1, IVNS1ABP, JPT2, JUN, KDM4C, KIF5C, KIRREL1, KLHL21, KXD1, LARP1, LOXL3,
MAIP1, MELK, MNAT1, MPC2, MPIG6B, NALF1, NFATC3, NOP14-AS1, NOS3, NPBWR2, NR2F6, NREP, OGG1, OR2B2, PAN2, PHGDH, PHKB, PKP3, PLS1, PLXNA1, PMP22, PNLIPRP2, POLG2, POLR1C, PPP2R2D,
PPP2R5A, PRCP, PRKAG2, PTK2B, RAD51C, RAP1GAP, RARB, REEP5, RFC2, RIPOR1, RNF34, SH3BP5, SORBS3, SOX11, SSBP2, ST3GAL6, STIMATE, STX1A, SYK, TAF4, TCERG1, TG, TKFC, TMCO1, TNK2,
TRIM13, UBE2C, UBQLN2, UTP14A, VWA7, ZNF132, ZNF586

Down-regulated or lower (59):
- AGGF1 (angiogenic factor with G-patch and FHA domains 1)
- AJAP1 (adherens junctions associated protein 1)
- AKAP9 (A-kinase anchoring protein 9)
- ALDOA (aldolase, fructose-bisphosphate A)
- ALPL (alkaline phosphatase, biomineralization associated)
- ANK2 (ankyrin 2)
- B4GALT1 (beta-1,4-galactosyltransferase 1)
- B4GALT7 (beta-1,4-galactosyltransferase 7)
- BAD (BCL2 associated agonist of cell death)
- BLTP2 (bridge-like lipid transfer protein family member 2)
- CACNA1I (calcium voltage-gated channel subunit alpha1 I)
- CACNA1S (calcium voltage-gated channel subunit alpha1 S)
- CALD1 (caldesmon 1)
- CD68 (CD68 molecule)
- COPB2 (coat protein complex I subunit beta 2)
- COPS7B (COP9 signalosome subunit 7B)
- COPS8 (COP9 signalosome subunit 8)
- CTSS (cathepsin S)
- CYP2E1 (cytochrome P450 family 2 subfamily E member 1)
- DCAF8 (DDB1 and CUL4 associated factor 8)
- DOT1L (DOT1 like histone lysine methyltransferase)
- DRAM1 (DNA damage regulated autophagy modulator 1)
- EFCAB11 (EF-hand calcium binding domain 11)
- EPAS1 (endothelial PAS domain protein 1)
- FUT6 (fucosyltransferase 6)
- GATA2 (GATA binding protein 2)
- GM2A (ganglioside GM2 activator)
- GPRASP3 (G protein-coupled receptor associated sorting protein family member 3)
- GUCY1B2 (guanylate cyclase 1 soluble subunit beta 2 (pseudogene))
- GUSBP11 (GUSB pseudogene 11)
- HEG1 (heart development protein with EGF like domains 1)
- ITIH4 (inter-alpha-trypsin inhibitor heavy chain 4)
- KCNJ12 (potassium inwardly rectifying channel subfamily J member 12)
- KCNK15 (potassium two pore domain channel subfamily K member 15)
- KRT31 (keratin 31)
- LINC01565 (long independently transcribed non-coding RNA 1565)
- LRP3 (LDL receptor related protein 3)
- NALF2 (NALCN channel auxiliary factor 2)
- NOS2 (nitric oxide synthase 2)
- NPR2 (natriuretic peptide receptor 2)
- NRAS (NRAS proto-oncogene, GTPase)
- PRPF18 (pre-mRNA processing factor 18)
- PSMD10 (proteasome 26S subunit, non-ATPase 10)
- PTK2 (protein tyrosine kinase 2)
- PTPRC (protein tyrosine phosphatase receptor type C)
- PTPRCAP (protein tyrosine phosphatase receptor type C associated protein)
- RABEPK (Rab9 effector protein with kelch motifs)
- RFX5 (regulatory factor X5)
- SINHCAF (SIN3-HDAC complex associated factor)
- SPRED2 (sprouty related EVH1 domain containing 2)
- STAT5B (signal transducer and activator of transcription 5B)
- TAX1BP3 (Tax1 binding protein 3)
- TEAD3 (TEA domain transcription factor 3)
- TGM2 (transglutaminase 2)
- TMED5 (transmembrane p24 trafficking protein 5)
- TSR3 (TSR3 ribosome maturation factor)
- ZNF148 (zinc finger protein 148)
- ZNF821 (zinc finger protein 821)
- ZNF83 (zinc finger protein 83)
